Increased/decreased drug resistance in HAP-1, 17-AAG/Tanespimycin 500 nM
Homo sapiens, BioGRID ORCS

The authors screened for human ubiquitin pathway genes, including 629 E3 ubiquitin ligases and 56 deubiquitinating enzymes (DUBs), whose knockout led to increased resistance to the specified drug (positive log2fc) or increased sensitivity to the drug (negative log2fc).|Biological process: Protein folding/Proteostasis

Cells: HAP-1 (Chronic Myelogenous Leukemia Cell Line)
Setup: Drug Exposure, 8 Days, 17-AAG/Tanespimycin 500 nM
Phenotype: response to chemicals
Library: CRISPRn (Hundley, 2021) (CRISPRn, knockout, Cas9)
Format: Pool, positive and negative selection
Genes scored: 697
Analysis: Log2 Fold Change (L2FC)
Hit criterion: Score.1 (Log2FC) <= -0.3 AND Score.2 (p-Value) <= 0.01 OR Score.1 (Log2FC) >= 0.3 AND Score.2 (p-Value) <= 0.01
Study: Hundley FV (2021), PMID 33539788

Hits (16):
- KEAP1 (kelch like ECH associated protein 1): Log2FC -1.5
- CUL3 (cullin 3): Log2FC -0.858
- TRAIP (TRAF interacting protein): Log2FC -0.568
- PRPF19 (pre-mRNA processing factor 19): Log2FC -0.532
- BAP1 (BRCA1 associated deubiquitinase 1): Log2FC -0.456
- RNF113A (ring finger protein 113A): Log2FC -0.445
- ZBTB2 (zinc finger and BTB domain containing 2): Log2FC -0.387
- CCNF (cyclin F): Log2FC -0.349
- ZBTB17 (zinc finger and BTB domain containing 17): Log2FC -0.336
- UBE3C (ubiquitin protein ligase E3C): Log2FC -0.333
- RBX1 (ring-box 1): Log2FC -0.315
- RNF168 (ring finger protein 168): Log2FC -0.307
- MNAT1 (MNAT1 component of CDK activating kinase): Log2FC -0.302
- OTUD6B (OTU deubiquitinase 6B): Log2FC 0.416
- CNOT4 (CCR4-NOT transcription complex subunit 4): Log2FC 0.422
- DCAF7 (DDB1 and CUL4 associated factor 7): Log2FC 0.527
